CRCGN015_MCF10A_48H:J19
Homo sapiens, Harmonizome dataset Carcinogenome Chemical Perturbation Carcinogenicity Signatures

simazine 102.07 um perturbation at 48 h in MCF10A (Carcinogenome)

Set type: small molecule perturbation
Association: gene-small molecule perturbation associations by differential expression of gene following small molecule perturbation
Measurement: gene expression by L1000 assay

Increased expression (2):
CDC45, GGT5

Decreased expression (3):
CCNB2, PAFAH1B3, SGSH
